Organism: Homo sapiens
Source: Enrichr library LINCS L1000 Chem Pert
Set type: genes differentially expressed after treatment with a drug or compound
Resource: https://clue.io/

Up-regulated or higher (190):
ABCB6, ABCC3, ACOX3, ADAM17, ADAM23, ADCYAP1, AKR1C2, AKR1C3, ALAS1, ALDH1A2, ALDH1B1, ALDH3A2, ANGPTL2, AOX1, APBA1, APBB2, APIP, APOOL, ARHGAP11A, ARHGAP12, ARHGAP19, ARHGAP22, ARHGDIA, ARHGEF18, ATP6V0A1,
ATP6V0A2, ATP6V0E1, AURKA, BAX, BDH2, BHMT2, BIN3, BNIP3, BTN2A2, CA12, CA5BP1, CACNA1D, CACNA1F, CALCRL, CALU, CAPG, CAPN1, CARD8, CCDC144A, CCHCR1, CCNA1, CCNA2, CCND2, CDK10, CDKN2A,
CEP68, CEP85, CFH, CHIT1, CHRD, CLASP2, CLDND1, CLU, CNPPD1, COCH, COL1A1, COPS7B, COPS8, CRH, CRISP1, CRYGB, CRYGC, CS, CTNNA1, CXCR6, DCTD, DCUN1D4, DDX52, DHRS12, DKFZP434A062,
DKK3, DMTN, DNAJC15, DPM2, DPT, DR1, DSG2, DST, DTL, DUSP22, ECEL1, EDA, EDEM3, EI24, ELP4, EN2, ENDOU, ENSA, ETV2, FAS, FBXO24, FOXG1, FRS2, FSHB, FSHR,
FYN, FZR1, GADD45A, GALR2, GHR, GK, GNAI3, GRK6, GTF2H3, GUCY1B1, GUCY1B2, H2AX, HAB1, HMGXB4, HNRNPD, HOMER2, HTR3A, IFT122, IGF1R, IGFBP1, IL17RC, IRS1, ISG20L2, ITGB4, KAT2B,
KAT8, KATNA1, KCNF1, KDM4C, KDM6A, KRAS, KRT31, LHCGR, LIG3, LIMCH1, LOC145678, LST1, MAP2K2, MAP3K4, MBNL2, MEIS3P1, MIA2, MTMR7, MXI1, NABP2, NBR1, NCR3, NFIB, NOP14-AS1, NOTCH1,
NOX4, NOX5, NR3C1, PACSIN3, PBX1, PID1, PKP3, PLPBP, PLS1, PMEPA1, PNP, PPIG, PPP1R3D, PPP2R3B, PPP6R1, PRAMEF11, PTGES, PTK2B, PTMA, PTPRC, RAB3GAP2, RASA1, RC3H2, RMC1, RPS16,
SLC17A7, SMC1A, SPP1, SYNGR3, TAF1A, TAF7L, VCAM1, XK, ZC3H7B, ZNF492, ZNF862, ZWILCH, ZWINT, ZXDB, ZXDC

Down-regulated or lower (174):
AARSD1, AASDHPPT, ABHD17A, ABHD4, ACSBG1, ACTB, ACTN4, ACTR2, ACTR5, ADAM5, ADCY1, ADCY2, ADD3, ADGRB1, ADGRE3, AFF1, AGER, AGK, AKAP13, ALDOC, AMD1, ANXA2, ANXA5, AP1M2, APAF1,
APPBP2, ARAP2, ARHGAP25, ARHGAP35, ARL6IP4, ARRB2, ASAH1, ASB1, ASGR1, ASMT, ASPN, ATG2B, ATP2A3, ATP2C1, ATP6V1D, ATP9A, ATXN7L1, AVPI1, B3GALT1, BAD, BAHD1, BCKDK, BCL6, BLCAP, BLK,
BSPRY, BTN3A1, C2CD2, CABIN1, CALY, CAPZB, CASP10, CCDC93, CCHCR1, CCL5, CCNH, CCNT2, CD207, CD244, CD3G, CD4, CD44, CD47, CD80, CD84, CDC14A, CDHR1, CDKL5, CENPN, CEP135,
CES3, CHD3, CHRNG, CLCA1, CLPTM1, CMKLR1, COA1, CROCC, CSPG5, CTNND1, CTRL, CYP1A1, DAXX, DBP, DEGS1, DGCR6L, DIPK2B, DMP1, DNAH17, DNAJC4, DSCC1, DSP, DUSP3, DUSP4, EFCAB14,
EIF4A1, ELK4, ELMO1, EPS8L3, FBLN2, FBXO11, FERMT2, FGFR2, FKBP4, FOXD2, FUBP1, GABRR2, GAPDH, GATA3, GCNT1, GFI1B, GLOD4, GMIP, GNPAT, GPR161, GUCY1A2, HEMK1, HLA-DMA, HLA-DRA, JMJD6,
JPT2, LAGE3, LINC01565, LYRM1, MNAT1, MOG, MYL9, NPAS2, OXCT1, P2RY13, PHGDH, PLK1, PLOD3, POLD4, POLR1HASP, POP4, RAB3GAP1, RAC2, RFX5, SATB1, SHB, SLC25A46, SLF2, SMNDC1, STAT5B,
TCERG1, TENT5A, TIMM17B, TMCO1, TOP2A, TOX4, TRAPPC6A, TSPAN3, UBE2L6, UBE3C, URI1, USP14, UTP25, ZNF839, ZNF84, ZNF93, ZNHIT1, ZNRF4, ZP2, ZPBP, ZRSR2, ZSCAN12, ZSCAN16, ZYX

Gene set: CPC014 MCF7 24H-vorinostat-10.0
